BRD-K77908580_entinostat_HCC515_24_h_1.11_um
Homo sapiens, Harmonizome dataset LINCS L1000 CMAP Signatures of Differentially Expressed Genes for Small Molecules

Set type: small molecule perturbation
Association: gene-small molecule associations by differential expression of gene following small molecule perturbation
Measurement: gene expression by L1000 assay

Increased expression (60):
COL3A1, SERPINA3, TNFAIP6, HPRT1, DEPP1, TFPI, RASA1, FKBP1B, HOXA10, IER3, XIST, HLA-G, STXBP1, HLA-C, ME1, KRT6B, ALDH1A3, 1060P11.3, EPS8, TMEM45A, HLA-F, SLC1A1, SGCB, FZD6, TXNIP,
GPRC5A, ITM2A, PPP2R3C, RGS2, CDKN1A, DKK2, ME2, SPOCK1, ALCAM, HLA-B, S100P, PRAF2, ANXA1, SRD5A1, PHLDA2, CRABP2, EFNB2, CLEC2B, NT5E, RNASE1, MXRA5, EMP1, THBS2, TNFAIP8, ITGB5,
COL1A1, TPBG, SOX11, CBR1, VAT1, FZD7, THBS1, CAMK2N1, CDCP1, LHFPL2

Decreased expression (22):
C7, CA12, CCND2, CLU, COQ8A, DACH1, FGFR3, ID1, JADE2, LCN2, LEF1, LYZ, MICAL2, MSLN, MYO5C, PCLAF, RELN, RPS4Y1, SUV39H1, TPM4, WDR7, WT1
